BRD-K37455698
Homo sapiens, Harmonizome dataset LINCS L1000 CMAP Chemical Perturbation Consensus Signatures

Set type: small molecule perturbation
Association: gene-small molecule associations by differential expression of gene following small molecule perturbation
Measurement: gene expression by L1000 assay

Increased expression (38):
PSMD9 PLS1 TMEM120B ELP1 SH3BP5 LTBP1 RHOBTB1 PPP1CB ALDOA MTUS1 AUTS2 EPHA1 ATP2C2 NRG2 ZNF426 MYO1D NAGPA TYW1 HEPH CHRNA3 GRPR RPRM ZNF271P FBXL7 CA14
DSTYK PAX5 TREM1 FOXA2 NRTN EPHA3 PMM2 ZNF268 NQO2 DNASE1 PHOX2B SLC6A8 CD22

Decreased expression (46):
- CHMP4A (charged multivesicular body protein 4A)
- PLK1 (polo like kinase 1)
- ACOX1 (acyl-CoA oxidase 1)
- RAD54B (RAD54 homolog B)
- HEXA (hexosaminidase subunit alpha)
- PCCB (propionyl-CoA carboxylase subunit beta)
- PLPPR1 (phospholipid phosphatase related 1)
- CCL15 (C-C motif chemokine ligand 15)
- CCNE2 (cyclin E2)
- ITGB6 (integrin subunit beta 6)
- AMZ2 (archaelysin family metallopeptidase 2)
- OLIG2 (oligodendrocyte transcription factor 2)
- PTDSS1 (phosphatidylserine synthase 1)
- SYCP1 (synaptonemal complex protein 1)
- ADH6 (alcohol dehydrogenase 6 (class V))
- SPOP (speckle type BTB/POZ protein)
- MASP1 (MBL associated serine protease 1)
- SNF8 (SNF8 subunit of ESCRT-II)
- HSD17B11 (hydroxysteroid 17-beta dehydrogenase 11)
- SLC38A4 (solute carrier family 38 member 4)
- GNAI1 (G protein subunit alpha i1)
- NIT2 (nitrilase family member 2)
- PDCD4 (programmed cell death 4)
- FOXK2 (forkhead box K2)
- GPR17 (G protein-coupled receptor 17)
- FES (FES proto-oncogene, tyrosine kinase)
- TEX30 (testis expressed 30)
- VRK1 (VRK serine/threonine kinase 1)
- MRE11 (MRE11 double strand break repair nuclease)
- UGT2B28 (UDP glucuronosyltransferase family 2 member B28)
- SERPINF2 (serpin family F member 2)
- BAD (BCL2 associated agonist of cell death)
- BIRC2 (baculoviral IAP repeat containing 2)
- RBL1 (RB transcriptional corepressor like 1)
- KCNJ4 (potassium inwardly rectifying channel subfamily J member 4)
- DIMT1 (DIM1 rRNA methyltransferase and ribosome maturation factor)
- ITGA4 (integrin subunit alpha 4)
- ACSF2 (acyl-CoA synthetase family member 2)
- DPY19L4 (dpy-19 like 4)
- DERA (deoxyribose-phosphate aldolase)
- RPL19 (ribosomal protein L19)
- ZNF365 (zinc finger protein 365)
- NME8 (NME/NM23 family member 8)
- ELOVL6 (ELOVL fatty acid elongase 6)
- BTK (Bruton tyrosine kinase)
- XIC (X chromosome inactivation center)
